Organism: Homo sapiens
Source: Enrichr library L1000 Kinase and GPCR Perturbations
Set type: genes differentially expressed after knockdown, knockout, mutation or overexpression of the named gene
Resource: https://clue.io/

Up-regulated or higher (300):
AAK1 AAMDC AARSD1 AASDHPPT AATF ABCC8 ACADSB ACAT1 ACBD4 ACVRL1 ADAM2 ADAMTSL4 ADARB2 ADH1A ADK AFF4 AGPAT3 ANKMY1 AP5Z1 APEH APOBEC1 APPBP2 ARF1 ARK2N ASAP2
ATXN3 BAX BCL2 BFSP1 BLK BORA BRME1 BTBD7 BTF3 C10orf95 C1orf50 CACNA1H CASP10 CATSPERB CCDC106 CCIN CD2AP CDC27 CDC34 CDH13 CEBPD CERK CGGBP1 CLIC4 COA7
COPA COX10 COX7A1 CPEB1 CREBZF CRP CSNK1G2 CSNK2A1 CSTA CTDSP1 CWC25 DCLK2 DEF6 DHX29 DHX34 DICER1 DIPK2B DLL3 DNA2 DNAAF1 EDN2 EFL1 EGLN3 EIF2B4 EIF3J
ELL EPAS1 EPHB3 EVPL EWSR1 EXTL1 EZH1 FAF1 FAM174B FAM182B FAM193A FANCL FBXO24 FDFT1 FH FLJ20712 FLJ21369 FOSB G6PC2 GABPA GABRG2 GAS8-AS1 GDNF GEMIN7 GGA3
GLI2 GLP2R GNB5 GPR12 GREB1L GRIN2C GSTZ1 GTF2E2 GTF2H4 GTF3C4 HERC6 HES2 HIC2 HLCS HNRNPUL1 HOXA5 HOXD12 HS6ST1 ID2B IFT56 IKZF4 IL17A ILF3 INCENP ITFG2
ITGA9 ITGB1 IZUMO4 KANSL3 KCNC3 KCNJ9 KDM4A KIAA0509 KIF1C KIR2DL2 KIR2DS5 LMO4 LMTK2 LOC100129361 LOC100130331 LOC100130741 LOC100131532 LOC100287590 LOC100294145 LOC647070 LPCAT4 LRRC1 LTBP2 LUZP2 LZTS1
MAP3K13 MAP3K14 MATN3 MBTPS1 MMP16 MOK MPI MRGBP MRNIP MRPS14 MRPS2 MSH3 MTA1 MUC3B MUM1 MUSK MYEF2 MYL5 MZF1 NEUROG3 NPHS2 NRIP2 NRXN2 NUP188 NUP88
NXPH4 NXT2 ODF2 OXCT1 P2RX3 PAK6 PCCB PDAP1 PDGFRB PDK2 PDPR PECAM1 PEX3 PGK2 PJA1 PKNOX2 PLCH1 PLCH2 PLEKHJ1 PLPBP PLSCR1 PML PMS2P3 POLR2E POLRMT
PON1 POTEKP PPARA PPARG PPIAL4A PPP6C PRICKLE3 PRM1 PRX PSD4 PTPN21 PUDP PVT1 PWAR5 RAB40AL RAB40B RBBP7 RECQL5 RELA RFPL2 RIN3 RNF170 RPS2P45 RRP12 RRP8
RXFP3 SARDH SBNO2 SCN7A SFI1 SHH SIX5 SLC12A4 SLC18A2 SLC19A1 SLC1A4 SLC1A5 SLC25A10 SLC25A40 SLC39A9 SLC3A2 SLC4A1 SLCO1A2 SMARCA4 SNORA21 SOCS7 SPACA9 SPATA1 SPI1 SPPL2B
SPTBN5 SPTLC2 SRD5A1 SRPK3 STUM SULT4A1 SYNGR3 TBC1D29P TBCD TBR1 TBX1 TBX5 TCP10L TFAP2B THTPA TNFRSF13B TNNI3K TOR3A TP53 TRIM15 TRIM26 TRIM3 TTC22 TTC39A TTLL4
TUBBP5 TXNL1 UBE2G2 UBE2L6 UBN1 UBP1 UBXN6 UMPS USP9X VENTX VSTM4 VTN WWC1 XAB2 XYLT2 ZC3H14 ZFAND3 ZFP64 ZFX ZNF174 ZNF221 ZNF355P ZNF512B ZNF710 ZSCAN12

Down-regulated or lower (300):
ABCA4, ABCG5, ACTR3, ADCY8, ADGRE3, ADGRG6, ADI1, AKAP3, AKAP9, ALOX12, ALOX5, ANKRD26, AP3S1, ARHGEF6, ARID1A, ARL3, ARNT, ATF6, ATG13, ATG5, ATP12A, ATP2B4, AZU1, BAP1, BBS10,
BEGAIN, BLCAP, C14ORF56, C6orf120, CA5A, CALCOCO1, CAPN6, CCDC25, CCNP, CCR8, CD33, CD37, CD52, CD6, CDX1, CEBPB, CENPC, CERS4, CFAP70, CHRND, CKS1B, CLDN14, CLPS, CMA1, COA3,
COPG2IT1, COX5B, CRHR1, CRIP2, CRYBB2, CRYZ, CSAD, CSRP1, CTLA4, DCAF8, DDAH1, DDX47, DENND1B, DENND6B, DGAT1, DKFZP434A062, DNAH2, DNAH3, DNAJB14, DNAJC8, DNTTIP2, DPF1, DPH2, DRP2, DUSP14,
DVL3, EEF1G, EIF2B1, EIF3A, ELANE, EMILIN2, EPOR, ERMAP, EXO5, FABP2, FBXO22, FBXO9, FHL2, FLJ13224, FNTA, FRMD8, GALNT6, GCHFR, GCKR, GDF15, GJC2, GLRA1, GLRX, GNS, GPAA1,
GPR161, GPR32, GPR75, GRN, GSTM2, GTF2A2, GTF2H2B, GTF3C2, H4C7, HACD3, HCN2, HLA-G, HNRNPK, HOXD13, HOXD9, HRH3, HSD17B14, HSPA4, HTR1D, IFNA10, IGF2BP3, IGSF9B, IL22, IL7, INE1,
INSL5, IRAK4, IREB2, IST1, JAK1, JAK3, JPH2, KDM5B, KIAA0408, KISS1, KLF17P1, KLHL25, KNTC1, KRT18, KRT7, KRT84, KRTAP5-9, LAPTM5, LEFTY2, LIM2, LOC100128640, LOC220077, LOC282997, LOC441601, MAGEC3,
MANBA, MAP3K4, MAPK1, MAPK13, MAPK1IP1L, MCM3, MCTP1, MGAT3, MICU1, MIER2, MIF, MIP, MLH1, MON2, MOS, MRPS16, MSRB1, MTNR1B, MTRF1, MUC8, MYCN, MYNN, NADK, NBR1, NCSTN,
NET1, NHLH1, NIN, NPM1, NPTX2, NRDE2, NRP2, NSL1, NTN1, NUDCD3, NUDT7, OBSCN, ODAD2, OPHN1, OR7C2, PANK2, PAX8, PCBP2, PCMT1, PDCD1, PDE10A, PDGFB, PGAM1, PGAM2, PGAP4,
PHKA2, PIK3C2G, PIK3R2, PIKFYVE, PKD1P1, PLEKHH3, PLOD2, POLR1HASP, PPAN, PPIA, PPIEL, PPM1F, PRDX3, PRLR, PRSS53, PSMD14, PTDSS1, PTGER1, PXN, RAB3GAP2, RABIF, RAD50, RASA3, RFWD3, RGCC,
RND3, RNF185, RNF208, RPL27, RPL30, RPLP0, RPS27, RPS6, RUFY3, RUSC2, SAA3P, SDHB, SECISBP2, SEMA3E, SEMA3F, SEMA4F, SENP3, SLC13A2, SLC25A13, SLC3A1, SLC5A6, SLC61A1, SMARCD1, SMCHD1, SMUG1,
SNCB, SNTG2, SNX6, SQSTM1, STAG2, STAMBP, STX3, TAS2R7, TCN2, TGOLN2, TIMP1, TMED1, TMED7, TMEM185B, TMEM53, TNK2, TNR, TP53AIP1, TP53I11, TPT1, TRAK2, TRAPPC14, TRPC2, TSC1, TUBB1,
TUFM, TUSC3, UBA7, UBAP2L, UBE2A, USP24, USP34, USP7, UTP25, VIM, XRCC5, ZBED5, ZBTB18, ZBTB39, ZDHHC13, ZDHHC3, ZEB1, ZFHX3, ZFTRAF1, ZMAT5, ZNF197, ZNF257, ZNF318, ZNF337, ZNF446

Gene set: PIM2 knockdown 96h HCC515
